# CRCGN015_MCF10A_48H:P14

Organism: Homo sapiens
Source: Harmonizome dataset Carcinogenome Chemical Perturbation Carcinogenicity Signatures
Set type: small molecule perturbation
Association: gene-small molecule perturbation associations by differential expression of gene following small molecule perturbation
Measurement: gene expression by L1000 assay

uracil mustard 33.81 um perturbation at 48 h in MCF10A (Carcinogenome)

Increased expression (35):
- CDPF1 (cysteine rich DPF motif domain containing 1)
- CNPY3 (canopy FGF signaling regulator 3)
- SLC27A3 (solute carrier family 27 member 3)
- WIF1 (Wnt inhibitory factor 1)
- SCAND1 (SCAN domain containing 1)
- PANK2 (pantothenate kinase 2)
- ST6GALNAC2 (ST6 N-acetylgalactosaminide alpha-2,6-sialyltransferase 2)
- PSMF1 (proteasome inhibitor subunit 1)
- TXNL4B (thioredoxin like 4B)
- TLCD3A (TLC domain containing 3A)
- EVL (Enah/Vasp-like)
- MSRA (methionine sulfoxide reductase A)
- SESN1 (sestrin 1)
- DDB2 (damage specific DNA binding protein 2)
- RBCK1 (RANBP2-type and C3HC4-type zinc finger containing 1)
- MEA1 (male-enhanced antigen 1)
- BLCAP (BLCAP apoptosis inducing factor)
- P4HTM (prolyl 4-hydroxylase, transmembrane)
- GRB10 (growth factor receptor bound protein 10)
- PTGS2 (prostaglandin-endoperoxide synthase 2)
- CIDEB (cell death inducing DFFA like effector b)
- NPDC1 (neural proliferation, differentiation and control 1)
- CDS2 (CDP-diacylglycerol synthase 2)
- KLHL21 (kelch like family member 21)
- HAGH (hydroxyacylglutathione hydrolase)
- IFI27 (interferon alpha inducible protein 27)
- CUTA (cutA divalent cation tolerance homolog)
- FHL2 (four and a half LIM domains 2)
- MICB (MHC class I polypeptide-related sequence B)
- NME3 (NME/NM23 nucleoside diphosphate kinase 3)
- NGRN (neugrin, neurite outgrowth associated)
- MMP24-AS1-EDEM2 (MMP24-AS1-EDEM2 readthrough)
- GADD45A (growth arrest and DNA damage inducible alpha)
- TP53I3 (tumor protein p53 inducible protein 3)
- ATP6AP1 (ATPase H+ transporting accessory protein 1)

Decreased expression (79):
- CDC20 (cell division cycle 20)
- PLK1 (polo like kinase 1)
- IARS2 (isoleucyl-tRNA synthetase 2, mitochondrial)
- COG2 (component of oligomeric golgi complex 2)
- CCNB2 (cyclin B2)
- PSMD10 (proteasome 26S subunit, non-ATPase 10)
- LBR (lamin B receptor)
- TEX10 (testis expressed 10)
- LIAS (lipoic acid synthetase)
- RBM28 (RNA binding motif protein 28)
- MAP4K4 (mitogen-activated protein kinase kinase kinase kinase 4)
- TOP2A (DNA topoisomerase II alpha)
- CDKN2AIP (CDKN2A interacting protein)
- ZNF83 (zinc finger protein 83)
- KIF20A (kinesin family member 20A)
- EXOSC8 (exosome component 8)
- NLRP2 (NLR family pyrin domain containing 2)
- CIAPIN1 (cytokine induced apoptosis inhibitor 1)
- RXYLT1 (ribitol xylosyltransferase 1)
- CCNB1 (cyclin B1)
- ARMC1 (armadillo repeat containing 1)
- CCNA2 (cyclin A2)
- NEK2 (NIMA related kinase 2)
- ENTR1 (endosome associated trafficking regulator 1)
- INTS5 (integrator complex subunit 5)
- AP1AR (adaptor related protein complex 1 associated regulatory protein)
- ANAPC10 (anaphase promoting complex subunit 10)
- ANP32B (acidic nuclear phosphoprotein 32 family member B)
- PUS3 (pseudouridine synthase 3)
- MRPL15 (mitochondrial ribosomal protein L15)
- TMEM100 (transmembrane protein 100)
- PSRC1 (proline and serine rich coiled-coil 1)
- UFSP2 (UFM1 specific peptidase 2)
- NAT10 (N-acetyltransferase 10)
- MRPS2 (mitochondrial ribosomal protein S2)
- BPNT2 (3'(2'), 5'-bisphosphate nucleotidase 2)
- SLC25A46 (solute carrier family 25 member 46)
- FASTKD1 (FASTK mitochondrial RNA regulator 1)
- RCC1 (regulator of chromosome condensation 1)
- SREK1IP1 (SREK1 interacting protein 1)
- OBI1 (ORC ubiquitin ligase 1)
- HMMR (hyaluronan mediated motility receptor)
- BIRC5 (baculoviral IAP repeat containing 5)
- HTR2B (5-hydroxytryptamine receptor 2B)
- DNAJC24 (DnaJ heat shock protein family (Hsp40) member C24)
- PRPF19 (pre-mRNA processing factor 19)
- KIF3A (kinesin family member 3A)
- MED28 (mediator complex subunit 28)
- KIF4A (kinesin family member 4A)
- ZSCAN5A (zinc finger and SCAN domain containing 5A)
- CENPA (centromere protein A)
- HMGB2 (high mobility group box 2)
- LSM6 (LSM6 homolog, U6 small nuclear RNA and mRNA degradation associated)
- TMEM38B (transmembrane protein 38B)
- NSMAF (neutral sphingomyelinase activation associated factor)
- CCT4 (chaperonin containing TCP1 subunit 4)
- UTP14A (UTP14A small subunit processome component)
- SMAD5 (SMAD family member 5)
- UBE2C (ubiquitin conjugating enzyme E2 C)
- PDSS1 (decaprenyl diphosphate synthase subunit 1)
- KLF10 (KLF transcription factor 10)
- ATP5PO (ATP synthase peripheral stalk subunit OSCP)
- MANEA (mannosidase endo-alpha)
- ISOC1 (isochorismatase domain containing 1)
- TTK (TTK protein kinase)
- ABCE1 (ATP binding cassette subfamily E member 1)
- MRPL19 (mitochondrial ribosomal protein L19)
- PRMT3 (protein arginine methyltransferase 3)
- WDR82 (WD repeat domain 82)
- WWC2 (WW and C2 domain containing 2)
- PSMG1 (proteasome assembly chaperone 1)
- MTUS1 (microtubule associated scaffold protein 1)
- GTPBP8 (GTP binding protein 8)
- DEPDC1 (DEP domain containing 1)
- ITGAE (integrin subunit alpha E)
- HEATR1 (HEAT repeat containing 1)
- INTS7 (integrator complex subunit 7)
- MRPS31 (mitochondrial ribosomal protein S31)
- COPS5 (COP9 signalosome subunit 5)
